Organism: Homo sapiens
Source: CM4AI KOLF21J CRISPRi Gene Perturbation Atlas, Harmonizome

Up-regulated genes (218):
TIMD4, TAL2, ACKR1, DCBLD2, BOD1, MUSK, RTBDN, GINS4, TTBK1, NUDT22, BEND5, IGFL4, MINAR1, EXOC1L, TM4SF1, GIGYF1, NBAS, MRGBP, DAND5, OAS3, TREX2, RIPK4, SDE2, TXLNA, DDX4,
DELE1, FKBP1C, PRAP1, AGBL4, HTD2, SAXO4, GBX1, C9orf50, ANGPTL8, MYBPHL, AQP6, SSTR3, FAM221B, MFAP4, ILF3, FOXA2, ZNF835, PLCL1, PTP4A2, SPAG8, ORC5, HHEX, ZDHHC3, PRSS38, PIGZ,
NPBWR1, MLN, C8orf48, SMCO3, PRR22, SYNE3, MAGED4, AWAT1, RUBCN, SERPINB2, COL15A1, TMEM101, THSD1, IMPG1, BIRC3, B4GALNT1, FAM153A, NPIPA9, EPCIP, AGPAT3, KCNJ16, F2RL3, PM20D2, SLC25A44, NWD1,
KIAA1210, LRCOL1, EIF4G3, COP1, FAM181B, TSPAN14, SIX2, PITX2, SPATA46, PTCRA, NFILZ, CIMIP2A, UGT1A7, GTF3C2, UNC45B, PYGO2, SNAPC3, RHEB, ALOXE3, MESP1, SLC25A48, NUDT6, IFT22, ERBB3, SMIM41,
NOS3, MGP, PDCD6IP, DNPH1, PCDHB6, SLC36A2, NPIPB7, OST4, NOL3, C9orf57, NPC1L1, PLXNA4, ERAS, FGF10, KCNK3, PPP1R3G, DUXB, POTEF, ZNF831, DRC7, MZB1, CPHXL2, TUFM, TAFA3, LMOD3,
CYP26A1, MYOM2, CST4, KISS1R, SBSN, C8orf89, MR1, ANKRD2, LOC107986837, KLHL30, TMEM69, NT5DC4, GNAT2, COLQ, MPZL3, SAXO1, DRICH1, EPN3, RBP4, CD6, DEFB131B, MYH13, MYZAP, SPANXB1, ELAVL4,
SLC35E1, CHRD, GPR50, CRIP1, CDC23, RPS4X, IFNK, LOC112694756, MAJIN, SERPINB8, NUCB2, LSMEM2, CRYBA4, CCNB1IP1, AANAT, WDR87, PAFAH1B1, IL17F, SPATA3, SSH1, H2AC1, CHRDL2, KIF4B, ARHGEF15, SPAAR,
PRELID1, MAG, DYNLRB2, IFT81, C2CD4B, USP17L7, DCT, LY6K, SNAI2, ESPNL, OVOL3, PCDHGA3, TDO2, C5orf15, ALDH8A1, MT4, RGPD4, FAM86B2, PTBP2, TMEM222, ANXA1, ACADL, HAO2, SMIM22, MMP28,
PDCL2, C11orf91, ENTPD3, LRRC53, ERICH4, ZPLD1, CD86, MARCOL, PRSS33, VN1R2, F2RL2, TRH, CCDC198, NANOS3, POU3F2, SOAT2, MICOS10, LRRC43

Silenced gene: ARSD
